# CPC019 VCAP 24H-BRD-K24214483-10.0

Organism: Homo sapiens
Source: Enrichr library LINCS L1000 Chem Pert
Set type: genes differentially expressed after treatment with a drug or compound
Resource: https://clue.io/

Up-regulated or higher (20):
GMFB, ANK1, EHMT1, CACNB1, WASHC3, MAN2B1, CASKIN2, ANKRD34C, DUSP3, GFER, NMT1, EED, SKIC2, KNOP1, AKT1, ABHD2, BCKDHB, DPY19L2P2, CCL5, GABBR2

Down-regulated or lower (9):
- C1orf56 (chromosome 1 open reading frame 56)
- DPT (dermatopontin)
- GRM4 (glutamate metabotropic receptor 4)
- IDH2 (isocitrate dehydrogenase (NADP(+)) 2)
- IL22RA1 (interleukin 22 receptor subunit alpha 1)
- LMF2 (lipase maturation factor 2)
- LOC339290
- RADX (RPA1 related single stranded DNA binding protein, X-linked)
- UGDH (UDP-glucose 6-dehydrogenase)
